Organism: Homo sapiens
Source: Harmonizome dataset NIBR DRUG-seq U2OS MoA Box Gene Expression Profiles
Set type: drug perturbation
Association: gene-drug perturbation associations by differential expression of gene following drug perturbation
Measurement: gene expression by RNA-seq

Increased expression (29):
- MT2A (metallothionein 2A)
- PSMD2 (proteasome 26S subunit ubiquitin receptor, non-ATPase 2)
- VIM (vimentin)
- SPCS1 (signal peptidase complex subunit 1)
- MT1E (metallothionein 1E)
- TGM2 (transglutaminase 2)
- NDUFAF8 (NADH:ubiquinone oxidoreductase complex assembly factor 8)
- EIF4EBP1 (eukaryotic translation initiation factor 4E binding protein 1)
- CAPN2 (calpain 2)
- KISS1 (KiSS-1 metastasis suppressor)
- MRPL20 (mitochondrial ribosomal protein L20)
- SYTL3 (synaptotagmin like 3)
- LDHB (lactate dehydrogenase B)
- RPLP1 (ribosomal protein lateral stalk subunit P1)
- SLC25A37 (solute carrier family 25 member 37)
- RPS27 (ribosomal protein S27)
- EBNA1BP2 (EBNA1 binding protein 2)
- SNU13 (small nuclear ribonucleoprotein 13)
- MYH16 (myosin heavy chain 16)
- DCLK1 (doublecortin like kinase 1)
- PFN1 (profilin 1)
- NPM1 (nucleophosmin 1)
- COTL1 (coactosin like F-actin binding protein 1)
- RPL7A (ribosomal protein L7a)
- KRT18 (keratin 18)
- CCT7 (chaperonin containing TCP1 subunit 7)
- KLRC3 (killer cell lectin like receptor C3)
- PCBD1 (pterin-4 alpha-carbinolamine dehydratase 1)
- CDC20 (cell division cycle 20)

Decreased expression (67):
KRT17 CRYAB LOXL4 COL1A1 TNNT1 PDLIM1 FTL TPM1 WNT11 HSPB1 GPC1 CLU ERG28 PTMS LSR CLDN4 RAB7B DNAJB2 UBL4A ADGRG1 DHCR7 TMSB4X MFAP2 SLC7A5 LOXL1
MDK WNT6 GPX4 SMIM29 GABARAP TPST2 GSN SSC4D RNF187 ZNF467 TNNI3 SLC25A1 CXCL14 CAVIN1 FTH1 TMED1 RPL32 PDXK SERPINH1 SELENOM KRT81 GAS6 KLK6 MYL9 C1orf198
MARCKSL1 DHRS2 HLA-C MAGED1 APOBEC3B SFTPA2 CD70 ID1 APLP1 RHBDD2 SCD HLA-B CSDC2 GSTT2 KRT75 S100A10 GXYLT2

Gene list: BB-50-CR51_10uM
Dose=10uM, 1,7-dimethyl-3-(2-methyl-5-(5-(pyridin-2-yl)-1,2,4-oxadiazol-3-ylamino)phenyl)-1,6-naphthyridin-2(1H)-one, KIT (C-KIT) Inhibitors targeting KIT (Novartis, 44199929)
Link: https://pubchem.ncbi.nlm.nih.gov/compound/44199929
